Organism: Homo sapiens
Source: Enrichr library LINCS L1000 Chem Pert
Set type: genes differentially expressed after treatment with a drug or compound
Resource: https://clue.io/

Up-regulated or higher (41):
- AASS (aminoadipate-semialdehyde synthase)
- ACAA2 (acetyl-CoA acyltransferase 2)
- ADH5 (alcohol dehydrogenase 5 (class III), chi polypeptide)
- AKAP13 (A-kinase anchoring protein 13)
- ANKRD12 (ankyrin repeat domain 12)
- APMAP (adipocyte plasma membrane associated protein)
- ATXN10 (ataxin 10)
- BAZ2A (bromodomain adjacent to zinc finger domain 2A)
- BCKDK (branched chain keto acid dehydrogenase kinase)
- BCL10 (BCL10 immune signaling adaptor)
- CAPN10 (calpain 10)
- CASKIN2 (CASK interacting protein 2)
- CCL18 (C-C motif chemokine ligand 18)
- CD81 (CD81 molecule)
- CDH3 (cadherin 3)
- CLN3 (CLN3 lysosomal/endosomal transmembrane protein, battenin)
- COIL (coilin)
- CYP2R1 (cytochrome P450 family 2 subfamily R member 1)
- DDX18 (DEAD-box helicase 18)
- DICER1 (dicer 1, ribonuclease III)
- EP300 (EP300 lysine acetyltransferase)
- HSP90B1 (heat shock protein 90 beta family member 1)
- HSPH1 (heat shock protein family H (Hsp110) member 1)
- IGHM (immunoglobulin heavy constant mu)
- MELK (maternal embryonic leucine zipper kinase)
- NOTCH1 (notch receptor 1)
- NRG1 (neuregulin 1)
- PHGDH (phosphoglycerate dehydrogenase)
- PLSCR2 (phospholipid scramblase 2)
- PLXDC1 (plexin domain containing 1)
- PLXNA1 (plexin A1)
- PNLIPRP2 (pancreatic lipase related protein 2 (gene/pseudogene))
- PODXL (podocalyxin like)
- PTK2B (protein tyrosine kinase 2 beta)
- RFX1 (regulatory factor X1)
- SLC29A1 (solute carrier family 29 member 1 (Augustine blood group))
- SLC38A7 (solute carrier family 38 member 7)
- SPINK2 (serine peptidase inhibitor Kazal type 2)
- SRC (SRC proto-oncogene, non-receptor tyrosine kinase)
- WASHC3 (WASH complex subunit 3)
- ZNF586 (zinc finger protein 586)

Down-regulated or lower (15):
- CARD10 (caspase recruitment domain family member 10)
- CD4 (CD4 molecule)
- CHN2 (chimerin 2)
- AGPAT4 (1-acylglycerol-3-phosphate O-acyltransferase 4)
- CHML (CHM like Rab escort protein)
- KCND2 (potassium voltage-gated channel subfamily D member 2)
- LPGAT1 (lysophosphatidylglycerol acyltransferase 1)
- PTMA (prothymosin alpha)
- FOXG1 (forkhead box G1)
- SPEN (spen family transcriptional repressor)
- COPE (coat protein complex I subunit epsilon)
- CPNE3 (copine 3)
- FBXO21 (F-box protein 21)
- ATXN1 (ataxin 1)
- CCNC (cyclin C)

Set: CPC006 PC3 6H-niguldipine hydrochloride-10.0
